Suxamethonium Chloride-0.125 mg/kg in Saline-Rat-Heart-3d
Rattus norvegicus, Enrichr library DrugMatrix

Set type: genes differentially expressed in rat or human cells and tissues after a compound
Resource: https://ntp.niehs.nih.gov/drugmatrix/

Up-regulated or higher (299):
Abca8a Abcc1 Acaa2 Acacb Acadl Acadm Acadvl Acox1 Acta1 Acyp1 Adamts1 Agpat1 Akt1 Alad Amfr Ankrd9 Anp32a Aqp7 Araf Arhgap21 Atf3 Atp1b1 Atp2b1 Atp5mc1 Atp5mc2
Atp5mf Atp5pb Bag3 Bag6 Bckdhb Bckdk Bola3 Bpnt1 Btg2 C1qbp Casq2 Ccdc141 Ccnd2 Ccng1 Cd74 Cdc5l Cdv3l1 Cfl1 Chpt1 Chst10 Cidea Cipc Cisd1 Cisd3 Ckm
Clic5 Coa5 Coq3 Cox10 Cox17 Cox5a Cox6a2 Cox7b Cox8b Cpeb4 Cpt1b Crat Cs Csrp3 Cstb Cul5 Cyp51 Dennd2b Dennd5a Depp1 Dhrs7c Dlat Dlc1 Dock9 Dsp
Echs1 Eci3 Ehd4 Eif3a Eif5b-ps1 Esam Fam111a Fam120a Fh Fhl2 Fitm1 Furin Fyco1 G0s2 Galnt2 Gipc2 Gja1 Glod5 Gmpr Gnpat Gpat4 Grn Hadhb Hcfc1r1 Hectd1
Hibadh Hipk1 Hk1 Hltf Hmgn3 Hnrnpk Hrc Hsbp1 Hspa5 Hspb6 Hspb7 Iars1 Ifngr1 Igfbp6 Immt Ints13 Ipo13 Irf2bpl Itga7 Itgb1bp2 Jam2 Jup Kank1 Kars1 Lamb2
Lamtor1 Lamtor2 Lamtor3 Lcp1 Ldb3 Ldha Ldhb Lhfpl6 Lmcd1 Lmod2 LOC120101643 Lrpprc Ltbp4 Macrod1 Man1c1 Map2k1 Marchf6 Mcee Mcrip2 Mfn1 Mfn2 Mgat3 Mlycd Morc3 Mpc1
Mrfap1 Mrpl27 Mrpl43 Mrps7 Mrps9 Mtus1 Mybpc3 Myh9 Napa Ndrg4 Ndufa10l1 Ndufa3 Ndufaf8 Ndufb10 Ndufb7 Ndufb8 Ndufs7 Ndufv2 Neurl2 Nexn Ngdn Nme1 Nploc4 Nudt3 Nudt7
Obscn Ola1 Optn Otud4 Oxr1 Pacsin2 Pcca Pccb Pcsk6 Pde4dip Pdlim1 Pdlim3 Pecr Penk Per1 Pgam1 Phlda1 Phldb1 Phospho1 Pkp2 Plaat3 Plcg1 Plec Pln Plpp3
Poglut3 Popdc2 Ppif Ppp1r3c Ppp2ca Ppp2r1b Prdx2 Prph Psma2 Psmb7 Psmc1 Ptgr2 Pts Qki Rack1 Rangrf Rbis Rbm10 Retreg1 RGD1561181 RGD1565889 Rgs5 Rmnd5a Rock2 Rpl29
Rpl32 Rpl6 Rps17 Rps20 Rps3a RT1-Da Rxrg Samm50 Sdcbp Selenop Sert1 Sh2b1 Shank3 Slain2 Slc16a1 Slc25a3 Slc25a30 Slc2a4 Slc35f5 Slc38a2 Slc4a3 Smad5 Smpd1 Smtn Smyd2
Snx3 Son Sorbs1 Spink8 Spop Sptbn1 Srrm2 Suclg1 Tcf4 Tcp1 Tfam Timm21 Tle5 Tln1 Tmem147 Tmem14c Tmem50b Tmem65 Tmem82 Tnks2 Tnni3 Tnni3k Tnnt2 Tns1 Tob2
Tpm1 Tpt1 Trak2 Tsc22d1 Tsc22d4 Ttn Txn1 Txnip Ube2b Ube2f Ubr5 Ugp2 Uqcrc2 Urod Usf2 Usp2 Utp3 Vdac2 Vegfa Vegfb Xirp1 Ybx1 Zbtb7a Zfp330

Down-regulated or lower (300):
Sln, Sox18, Nap1l4, Znrf1, Papolb, Slpi, Tmem126a, Lman2l, Rrp7a, Map4k3, Kcna2, Sike1, Sub1, C1qc, Cavin3, Rnase4, Clu, Atp5mc3, Nnt, Bpgm, Mmp2, Mdh2, Mrps35, Rps15, Tgm2,
Nup35, Rab11b, Vdac3, Prpsap2, Ankmy2, Dynll1, Aldh6a1, Adora3, Itm2c, Rarres2, Rps8, Sar1b, Vim, Cops9, Gbe1, Mrpl17, Ppp1ca, Fem1b, Pmvk, Ndufs2, Park7, Ino80c, Pfdn1, Banf1, Ccl6,
Ermard, Ldhal1, Doc2g, Pitpnb, Rpsa, Htra3, Ywhah, Ndufb11, Atp5f1c, Alas2, Tmem50a, Cdc42, Agl, Sgcb, Pklr, Cav1, Id3, Mrps27, Dapk1, Mgp, Rsl1d1, Egln1, Rtl8a, Ndufa5, Pkig,
Tmem38a, Rpl12, Eva1b, Rab29, Decr1, Ier2, Ppp4r3a, Selenow, Lypla2, Rnpep, Papola, Selenof, Actn2, Cd36, C17h6orf62-ps1, Sars1, Arl6ip5, Lias, Arf4, Ttc1, Mfge8, Tmem230, Hikeshi, Vamp5, Tspan3,
Tubb4b, Hnrnpm, Slc25a4, Ddit4l, Maf1, Bsg, Bnip3l, Cavin1, Plk2, Alas1, Rpp14, RGD1563521, Mfap5, Casq1, Use1, Atraid, Efr3a, Uqcrh, Nipsnap1, St3gal6, Cryab, Rps11, Calm3, Psmd6, Sf3b2,
Ppp3ca, Timm10, Akr1b1, Stard7, Ptgis, Hspa8, Gask1b, Zeb1, Nfib, Fos, Etnk1, Tppp3, Ppp1r9b, Gfm1, Coq10a, Gclm, Mlip, Mbd3, Dusp7, Prr14, Hprt1, Timm23, Raly, Rrad, Pef1,
Asic3, Mrps33, Ybx3, Rps19, Mavs, Pnrc1, Nptxr, Rab5if, Eef1g, Dst, S100a4, Ptp4a3, Tmem256, Thap3, Etfb, Pole4, Hadh, Klf6, S100a16, Capn15, Pabir1, Fhl1, LOC690109, Psme1, Cdipt,
Cops6, Rpl23, Rps6, Rfc1, Gsta2, Acat1, Id1, Cavin2, Cxcl12, Gpx3, Ehd2, Rpl10, Haus7, Uqcc2, Uba2, Sorbs2, Hmgb1, Fez2, Atp6v1c1, Papss1, Emc10, Rd3l, Clic2, Pcbp1, Aoc3,
Tagln, Hmga2, Akap4, Psma4, Auh, Eif5, Nme2, Mif, Serf2, Puf60, Lgals3, Ppp1r18, Eln, Mrpl16, Col6a3, Ssr2, H1f0, Lamp1, Tnfsf12, Serbp1, Flna, Arid2, Nop53, Ptpn11, Adprhl1,
Vnn1, Zfp36l1, Timm8a1, Ubl3, Ube2j2, Adam15, Rbbp7, Isg20l1, Plaa, Mrps5, Pacc1, Selenoh, Dusp2, Phb2, Phlda3, Snw1, Cenatac, Pmp22, Hbs1l, Trappc5, Klf4, Faap24, Inpp5a, Akr1a1, Sparc,
Nudt4, Stmn1, Mat2b, Pgrmc2, Cd48, Spag9, Pnrc2, Gpc1, Nedd4, Pttg1ip, Fzd5, C18h18orf32, Abtb2, Tagln2, Zfand6, Rnf130, Lage3, Fundc1, Gstp1, Atp5f1a, Dstn, C1h19orf12, LOC682217, Myl3, Gdi2,
Zdhhc4, Fgl2, Ibsp, Ypel3, Pgap6, Nrbp1, Sdhb, Chchd3, Bmpr1a, Glul, Swi5, Psmd3, Rhoc, Btf3, Ppp1cc, Anxa1, Kgd4, Smad4, Ran, Ndufb5, Card19, Arl8b, Ghdc, Babam2, Igfbp5
